Experiment: JUN DOMNEG MOUSE GSE6850 CREEDSID GENE 1505 DOWN
Species: Mus musculus (genes given as human orthologs)
Database: ChEA3 benchmark signatures
Content: genes that go down after a single transcription factor is knocked out, knocked down or overexpressed (GEO study)

Genes (334):
GCLC FGL1 PCBP1 COMT GSTM1 EPHX1 CCT5 HINT1 SNRPE VAMP8 PEBP1 COX5B GBP7 TUBA1B HPD GLO1 RPL6 HSPA8 NDUFA6 RPLP0 COX6A1 GM2A AAMP LGALS9 HNRNPAB
ASGR1 ANG HMGCS1 CLEC7A F13B RPL21 SDF2 GNG5 PARP9 NDUFS7 IGF1 TARS1 SERPINA10 ISG15 GBP2 CYP1A2 APOC4 MT2A PPP1CA LGMN ELOVL3 PLG ALDOB AQP9 RPL10A
FASN C2 H2AX IFITM2 ORM1 ATP5MF EIF4A2 RPS27A TM4SF4 SLC10A1 MORF4L2 RPS8 XBP1 LECT2 PRPF19 HOPX NACA PGAM1 IDI1 GPX4 CHCHD10 SERPINF1 DERL2 LGALS3 RPS4X
PAICS H3-3B CAPZA2 LY6E RPS12 CBS EIF3K CD81 GLDC CYP27A1 HRG TMSB4X RPS24 CTSB ATP5MK KPNA2 CDC34 RTP4 NPM1 IFIT3 RPL36AL RPSA TBCB MAD2L1 NDUFB9
LGALS3BP RPL11 CALR RGN SERPINA7 NAA38 PTMA H2AZ1 VCP RPS27L RPL35 HSP90AA1 PRELID1 LY6D GSTK1 EDF1 RPL19 CP GSTM2 CXCL10 NUDT7 PFN1 RPL23 H1-0 GCLM
HACL1 THRSP TMEM147 SAA3P STEAP4 ATP5PO EBP RPL28 RPL5 ANAPC13 OAT ORM2 RPL27 ENPEP TCEAL9 F12 NEAT1 MLXIPL FMO1 PSMA6 HSPA5 PSAP SAA2 UGP2 FMO3
H1-2 TGM2 CSAD RNASE4 PROC RPLP2 ARRDC3 RPL3 RPL18A ALDOA GBE1 PIGQ HSD17B2 SERPINA12 TFR2 RANBP1 PNPLA7 HSD17B6 EIF3D HSP90AB1 FDPS RPS26 EIF3I RPS2 KHK
RPL27A ELOVL5 TKT LACTB2 KYAT3 SLC25A47 ATP1B3 SUMO2 GABARAPL1 CCT6A PCNA PABPC1 PGK1 RPS7 RPL26 CCNB2 CD5L RBBP7 C1QBP PGD EEF1B2 ABCB4 RIDA CSRP2 ITIH2
C9 TM7SF2 PNP GSTO1 RPL7 HSP90B1 AQP8 PLAC8 HAAO PPA1 IGFBP1 DBP HSPD1 FAU LILRB4 PSMD6 RPS20 QDPR INSIG2 RPS21 CCS PTGES3 EIF4A1 H3-3A SLC22A1
TCP1 FGG IRGM CRP RPL4 FETUB LRG1 MMADHC RPS14 CD74 HAX1 FABP5 CHMP2A RPL18 NHP2 CHCHD2 RPL36 SAA1 RSAD2 FXYD1 LITAF HIGD1C XIST PARK7 ACTG1
HNRNPA3 SRSF5 PHB2 RPS15A GLUL H2BC4 SQSTM1 CREG1 C6 ETHE1 NDUFA8 BCAP31 HSD17B12 BMS1 LIPC UBE2C HNRNPF RPS5 CFL1 ACLY ANAPC5 MYL6 ME1 TMEM205 MID1IP1
RPL8 RGS16 RPL12 RPS23 URAHP BHLHE40 RPS28 SLC40A1 SNHG8 GAPDH SEM1 PSMC4 TMCO1 RPL36A LCN2 COMMD3 CREB3L3 TLE5 EIF3F ATP5PD NAXD RPA1 CKS2 MANF RPS29
RACK1 LPL MAOB NSFL1C ERO1A AOX1 CDC20 RPS19 IRF7 NFKBIA EVI5 SULT1A1 ABCB11 TMA7 ACTB FGA IFI30 RPL23A PSMA2 TXNDC12 SNRPD2 CSRP3 RPL13 PLIN2 NOP10
LAMP2 RPS15 LSM4 GPAM CYP8B1 PYGL INMT TIMM23 RPL9
